Silenced gene: CAMK2N2
Species: Homo sapiens
Database: CM4AI KOLF21J CRISPRi Gene Perturbation Atlas, Harmonizome

Up-regulated genes (195):
VSIR, ABCA6, UTS2, PMIS2, MAL2, HHAT, TRIM29, PTGDS, LY6G6D, DES, ALKAL1, FCRL2, HBG2, PF4V1, CROT, RNF223, NECTIN4, NPIPB9, GLP2R, ADAP1, AWAT1, TATDN1, PTF1A, PRELP, P2RY14,
PCDHB6, IL4I1, TGM1, KRT20, TPPP3, PLA2G4D, CD33, TMC2, LYPD5, B3GALNT1, P2RY13, ADAMTSL5, TMEM25, CHRNE, TREX2, SEMA6A, TTC31, LBX2, RAB7B, CEACAM6, ZNF831, CFAP97D1, CCDC42, MAG, HSD3B2,
TSR2, KLF14, LORICRIN, SELENON, PRB2, MYH7, FBXO15, TNFRSF10B, EGR3, MZB1, SLITRK6, TMPRSS6, GPR85, TMED2, ADD2, SHISA6, HAUS7, MEP1A, LOC128125816, PRPF39, KIF1A, PLA1A, CACNG1, ERLN, PSORS1C1,
PPP3CA, CHP2, WNT5B, SELL, ROM1, ADH1A, TMIGD2, P2RX1, PAX6, SMIM23, KDM5B, EIF3L, LCOR, SCEL, CD8B, NDRG1, CCR9, TOPAZ1, AANAT, SLC32A1, WDFY2, GPBAR1, EPAS1, LGALS7B, PINK1,
PDE6A, RGSL1, PSCA, FAM240C, C1QTNF9, CATSPER3, MAB21L2, UPRT, EIF3G, FIBIN, DAW1, TECRL, ABRA, ACSM2A, SMIM43, IRAG2, CAPN14, RIBC1, LDB3, UBA7, C22orf31, SCARA5, ADGRG3, CEACAM8, COCH,
MIA, TMEM275, TRHR, SERPINA10, PASD1, ABI3, USP28, LRRN4, PTH1R, ENG, RIT1, SMIM32, RRP8, POLD2, C6orf136, LMOD2, KRTAP5-10, SAG, C2orf66, CH25H, SRPX2, TSPAN19, TMEM176B, C5orf63, GPR37L1,
NFAM1, ISCA1, TTC16, CRYAA, SPPL3, OR51M1, RAB2A, FAM177B, CPLX3, SLC38A3, COX8C, GUCY1A1, TTC34, RPL36, SQOR, ITGA5, LYLDT1, FRMD4A, TFDP2, OR10A3, CTSS, ALOX15B, SFT2D2, TF, SSTR5,
MESP1, OR56A5, N4BP2L1, RNF17, SCN3A, ADAM18, STAB1, PCDHAC2, CCR8, SF3A3, ERAS, GJD2, OR2A7, ARRB2, FGF9, RAB5C, LRRC72, ANKRD22, CCN6, DOK2
